Gene list: ribavirin-3142
Species: Homo sapiens
Database: Harmonizome dataset CMAP Signatures of Differentially Expressed Genes for Small Molecules
Set type: small molecule perturbation
Association: gene-small molecule associations by differential expression of gene following small molecule perturbation
Measurement: gene expression by microarray

Increased expression (99):
- ADAMTS9 (ADAM metallopeptidase with thrombospondin type 1 motif 9)
- ADORA3 (adenosine A3 receptor)
- ALG12 (ALG12 alpha-1,6-mannosyltransferase)
- AP5S1 (adaptor related protein complex 5 subunit sigma 1)
- AREG (amphiregulin)
- BCAS1 (brain enriched myelin associated protein 1)
- BDKRB1 (bradykinin receptor B1)
- BNC2 (basonuclin zinc finger protein 2)
- BTF3P11 (basic transcription factor 3 pseudogene 11)
- CAMKV (CaM kinase like vesicle associated)
- CCL20 (C-C motif chemokine ligand 20)
- CD163 (CD163 molecule)
- CELP (carboxyl ester lipase pseudogene)
- CEND1 (cell cycle exit and neuronal differentiation 1)
- CHRNE (cholinergic receptor nicotinic epsilon subunit)
- CLTCL1 (clathrin heavy chain like 1)
- CNMD (chondromodulin)
- COL7A1 (collagen type VII alpha 1 chain)
- CPM (carboxypeptidase M)
- CREB5 (cAMP responsive element binding protein 5)
- CSGALNACT1 (chondroitin sulfate N-acetylgalactosaminyltransferase 1)
- DEFA5 (defensin alpha 5)
- DPYSL3 (dihydropyrimidinase like 3)
- DUSP1 (dual specificity phosphatase 1)
- ENDOD1 (endonuclease domain containing 1)
- EPHA1 (EPH receptor A1)
- EPHB2 (EPH receptor B2)
- ESR1 (estrogen receptor 1)
- FBXO31 (F-box protein 31)
- FKBP5 (FKBP prolyl isomerase 5)
- FLJ11292
- FLT3 (fms related receptor tyrosine kinase 3)
- FN1 (fibronectin 1)
- FPR1 (formyl peptide receptor 1)
- GFER (growth factor, augmenter of liver regeneration)
- GNLY (granulysin)
- GPC1 (glypican 1)
- GRIK5 (glutamate ionotropic receptor kainate type subunit 5)
- HPGD (15-hydroxyprostaglandin dehydrogenase)
- ICAM1 (intercellular adhesion molecule 1)
- IGHG1 (immunoglobulin heavy constant gamma 1 (G1m marker))
- IL13RA1 (interleukin 13 receptor subunit alpha 1)
- IL17RC (interleukin 17 receptor C)
- IL1R2 (interleukin 1 receptor type 2)
- IL27RA (interleukin 27 receptor subunit alpha)
- KCNJ2 (potassium inwardly rectifying channel subfamily J member 2)
- KCNMA1 (potassium calcium-activated channel subfamily M alpha 1)
- KDM4B (lysine demethylase 4B)
- KLF4 (KLF transcription factor 4)
- KLF9 (KLF transcription factor 9)
- MDM2 (MDM2 proto-oncogene)
- MIR9-1HG (MIR9-1 host gene)
- MPDZ (multiple PDZ domain crumbs cell polarity complex component)
- NOL3 (nucleolar protein 3)
- NR6A1 (nuclear receptor subfamily 6 group A member 1)
- OGFR (opioid growth factor receptor)
- OLAH (oleoyl-ACP hydrolase)
- OLFML2A (olfactomedin like 2A)
- OMG (oligodendrocyte myelin glycoprotein)
- PBX2 (PBX homeobox 2)
- PDE6B (phosphodiesterase 6B)
- PER1 (period circadian regulator 1)
- PICK1 (protein interacting with PRKCA 1)
- PLEKHS1 (pleckstrin homology domain containing S1)
- PRKAR2B (protein kinase cAMP-dependent type II regulatory subunit beta)
- PRPH2 (peripherin 2)
- PTCRA (pre T cell antigen receptor alpha)
- PYGB (glycogen phosphorylase B)
- RGS12 (regulator of G protein signaling 12)
- RHBDF2 (rhomboid 5 homolog 2)
- RHOH (ras homolog family member H)
- RIPOR2 (RHO family interacting cell polarization regulator 2)
- SCGB1A1 (secretoglobin family 1A member 1)
- SDC2 (syndecan 2)
- SGCD (sarcoglycan delta)
- SH2D4A (SH2 domain containing 4A)
- SH3TC1 (SH3 domain and tetratricopeptide repeats 1)
- SHB (SH2 domain containing adaptor protein B)
- SLC11A1 (solute carrier family 11 member 1)
- SLC6A13 (solute carrier family 6 member 13)
- SMCP (sperm mitochondria associated cysteine rich protein)
- SMURF1 (SMAD specific E3 ubiquitin protein ligase 1)
- SNCA (synuclein alpha)
- TAOK2 (TAO kinase 2)
- TAPT1 (transmembrane anterior posterior transformation 1)
- TBC1D1 (TBC1 domain family member 1)
- THBS1 (thrombospondin 1)
- TMOD1 (tropomodulin 1)
- TMT1A (thiol methyltransferase 1A)
- TPST1 (tyrosylprotein sulfotransferase 1)
- TRD (T cell receptor delta locus)
- TRIM3 (tripartite motif containing 3)
- TSC22D3 (TSC22 domain family member 3)
- VASH2 (vasohibin 2)
- VIPR2 (vasoactive intestinal peptide receptor 2)
- VNN1 (vanin 1)
- ZBTB16 (zinc finger and BTB domain containing 16)
- ZNF440 (zinc finger protein 440)
- ZNF696 (zinc finger protein 696)

Decreased expression (96):
- ACADSB (acyl-CoA dehydrogenase short/branched chain)
- ADGRE1 (adhesion G protein-coupled receptor E1)
- ADTRP (androgen dependent TFPI regulating protein)
- AFDN-DT (AFDN divergent transcript)
- ALPK1 (alpha kinase 1)
- ATP6V0E2 (ATPase H+ transporting V0 subunit e2)
- BBOF1 (basal body orientation factor 1)
- BEST1 (bestrophin 1)
- BTBD18 (BTB domain containing 18)
- BTBD2 (BTB domain containing 2)
- C14orf93 (chromosome 14 open reading frame 93)
- CAMK4 (calcium/calmodulin dependent protein kinase IV)
- CCL2 (C-C motif chemokine ligand 2)
- CD34 (CD34 molecule)
- CDCP1 (CUB domain containing protein 1)
- CDR2L (cerebellar degeneration related protein 2 like)
- CHPF (chondroitin polymerizing factor)
- CHRNB1 (cholinergic receptor nicotinic beta 1 subunit)
- CHST10 (carbohydrate sulfotransferase 10)
- CHST7 (carbohydrate sulfotransferase 7)
- CILK1 (ciliogenesis associated kinase 1)
- CLDN7 (claudin 7)
- CNTN1 (contactin 1)
- COL15A1 (collagen type XV alpha 1 chain)
- COL9A2 (collagen type IX alpha 2 chain)
- CRYL1 (crystallin lambda 1)
- DCAF13 (DDB1 and CUL4 associated factor 13)
- DECR2 (2,4-dienoyl-CoA reductase 2)
- DGKE (diacylglycerol kinase epsilon)
- DNAJC1 (DnaJ heat shock protein family (Hsp40) member C1)
- DNM3 (dynamin 3)
- DVL1 (dishevelled segment polarity protein 1)
- EDAR (ectodysplasin A receptor)
- EEF1A2 (eukaryotic translation elongation factor 1 alpha 2)
- FGF22 (fibroblast growth factor 22)
- FMNL1 (formin like 1)
- GBF1 (golgi brefeldin A resistant guanine nucleotide exchange factor 1)
- GEM (GTP binding protein overexpressed in skeletal muscle)
- GIT1 (GIT ArfGAP 1)
- H1-4 (H1.4 linker histone, cluster member)
- H2BC10 (H2B clustered histone 10)
- H2BC15 (H2B clustered histone 15)
- H3C8 (H3 clustered histone 8)
- IFI6 (interferon alpha inducible protein 6)
- IL1B (interleukin 1 beta)
- IL4R (interleukin 4 receptor)
- INO80D (INO80 complex subunit D)
- JAM2 (junctional adhesion molecule 2)
- KAT2A (lysine acetyltransferase 2A)
- KCNA3 (potassium voltage-gated channel subfamily A member 3)
- KCNS1 (potassium voltage-gated channel modifier subfamily S member 1)
- KIAA0753 (KIAA0753)
- KLRG1 (killer cell lectin like receptor G1)
- LRRC20 (leucine rich repeat containing 20)
- MAP3K14 (mitogen-activated protein kinase kinase kinase 14)
- MEFV (MEFV innate immunity regulator, pyrin)
- MLPH (melanophilin)
- MRTFB (myocardin related transcription factor B)
- MUL1 (mitochondrial E3 ubiquitin protein ligase 1)
- MX1 (MX dynamin like GTPase 1)
- NAGPA (N-acetylglucosamine-1-phosphodiester alpha-N-acetylglucosaminidase)
- NDE1 (nudE neurodevelopment protein 1)
- NOTCH1 (notch receptor 1)
- NXPH4 (neurexophilin 4)
- OR1D2 (olfactory receptor family 1 subfamily D member 2)
- OR7E156P (olfactory receptor family 7 subfamily E member 156 pseudogene)
- PCDHGB5 (protocadherin gamma subfamily B, 5)
- PKD2L2 (polycystin 2 like 2, transient receptor potential cation channel)
- PKIG (cAMP-dependent protein kinase inhibitor gamma)
- PLCB3 (phospholipase C beta 3)
- PLCD1 (phospholipase C delta 1)
- PMFBP1 (polyamine modulated factor 1 binding protein 1)
- POLL (DNA polymerase lambda)
- PPM1H (protein phosphatase, Mg2+/Mn2+ dependent 1H)
- PPP1R13B (protein phosphatase 1 regulatory subunit 13B)
- RPS6KB2 (ribosomal protein S6 kinase B2)
- SCD5 (stearoyl-CoA desaturase 5)
- SLC29A3 (solute carrier family 29 member 3)
- SLITRK5 (SLIT and NTRK like family member 5)
- SMPD2 (sphingomyelin phosphodiesterase 2)
- ST7L (suppression of tumorigenicity 7 like)
- TMEM158 (transmembrane protein 158)
- TMEM212 (transmembrane protein 212)
- TOM1 (target of myb1 membrane trafficking protein)
- TPM3 (tropomyosin 3)
- TRAF1 (TNF receptor associated factor 1)
- TRAF2 (TNF receptor associated factor 2)
- TRPV6 (transient receptor potential cation channel subfamily V member 6)
- TUBA4B (tubulin alpha 4b)
- UBTD1 (ubiquitin domain containing 1)
- WNT16 (Wnt family member 16)
- XYLT2 (xylosyltransferase 2)
- ZFHX4 (zinc finger homeobox 4)
- ZNF197 (zinc finger protein 197)
- ZNF280B (zinc finger protein 280B)
- ZNF408 (zinc finger protein 408)
